Compound: verteporfin
Species: Homo sapiens
Database: DSigDB
Evidence: expression signature from Connectivity Map microarrays

Down in HL60 cells (283):
ABCC1, ABCC10, ABCC4, ACSL3, ACSL5, ACVR1B, ADA2, ADAM10, ADAM9, ADCY7, ADCY9, ADGRA3, ADGRE5, AGA, AGPAT5, AKAP1, ALCAM, ALG8, ANPEP, APLP2, APMAP, APP, ARL6IP5, ASAH1, ATP11B,
ATP13A3, ATP1A1, ATP1B1, ATP2A2, ATP2A3, ATP2B1, ATP2B4, ATP6AP1, ATP6AP2, ATRN, B4GALT1, B4GALT5, BSG, C1GALT1C1, C3, C5orf15, CADM1, CALU, CANX, CCDC47, CCR2, CD164, CD300A, CD302, CD4,
CD46, CDC50A, CERS6, CES1, CHI3L1, CHPF2, CHSY1, CLCN3, CLCN7, CLPTM1, CLSTN1, COCH, COLGALT1, CPD, CSF2RB, CTSA, CTSC, CTSS, CYBB, CYP1B1, CYP51A1, DERL1, DGCR2, DHCR24, DHCR7,
DKK2, DNAJC10, DNAJC16, DPY19L1, ELOVL6, EMC1, ERAP2, ERLIN1, ERMP1, ESYT1, EXT2, F11R, FAT1, FGL2, FKTN, FLT3, FN1, FUCA1, FZD5, GALNT1, GALNT2, GALNT7, GANAB, GLG1, GNS,
GOLIM4, GPNMB, GRN, HACD2, HEXB, HGF, HGSNAT, HMGCR, HS2ST1, HSP90B1, HSPA13, HYOU1, IFNGR1, IGF1R, IGF2R, IL13RA1, IL17RA, IL6R, INSR, ITFG1, ITGA4, ITGAL, ITGAM, ITGAV, ITGB1,
ITGB2, KIDINS220, KTN1, LAMC1, LAMP1, LAMP2, LAPTM4B, LBR, LDLR, LEMD3, LGR4, LIPA, LMAN1, LMBRD1, LOC101060373, LPL, LRRC8D, LRRD1, LY75, LY75-CD302, M6PR, MACF1, MAGT1, MAN1A2, MAN2A1,
MAN2B2, MANEA, MARCHF6, MBTPS1, MEGF9, MFAP3, MGAT5, MIA3, MIR3652, MLEC, MOGS, MPO, MRC2, MTDH, NCSTN, NDC1, NEMP1, NFE2L1, NOMO1, NOMO2, NOMO3, NOTCH1, NOTCH2, NPC1, NPTN,
NRP1, NUCB2, NUP210, OS9, PCYOX1, PDE3B, PDGFC, PDIA3, PECAM1, PGRMC2, PIEZO1, PIGB, PIGK, PIGN, PLOD3, PLXNA1, PLXNB2, PPT1, PSAP, PSEN1, PTCH1, PTPRA, PTPRC, PTPRO, QSOX1,
RECK, RNF24, RPN2, SCAMP1, SCD, SCPEP1, SEC63, SEL1L, SEMA4A, SEMA4D, SERINC1, SERINC3, SERINC5, SERPINA1, SIDT2, SIRPA, SLC16A1, SLC16A7, SLC17A5, SLC19A2, SLC1A4, SLC27A2, SLC2A14, SLC2A3, SLC30A5,
SLC35A5, SLC35D1, SLC36A1, SLC38A1, SLC38A10, SLC38A2, SLC39A14, SLC39A6, SLC43A3, SLC4A7, SLC5A3, SLC7A1, SLC7A11, SLC7A5, SLC9A6, SOAT1, SORL1, SPCS3, SPN, SPP1, SPTLC1, SQLE, SSR1, STOM, STT3A,
SUN2, TAP1, TAPBP, TFRC, TGOLN2, TLR2, TM7SF3, TM9SF1, TM9SF2, TM9SF3, TMED10, TMEM123, TMEM131, TMEM131L, TMEM33, TMEM43, TMEM87A, TMF1, TMT1A, TMX1, TMX4, TNFRSF21, TNFSF10, TOR1AIP1, TOR1B,
TPP1, TYW1, UGGT1, UTP14C, VCAN, VLDLR, XYLT1, ZMPSTE24

Up in HL60 cells (38):
- ARFGAP3 (ARF GTPase activating protein 3)
- MANF (mesencephalic astrocyte derived neurotrophic factor)
- MT1HL1 (metallothionein 1H like 1)
- PGM3 (phosphoglucomutase 3)
- H4C11 (H4 clustered histone 11)
- HSPA1B (heat shock protein family A (Hsp70) member 1B)
- MT2A (metallothionein 2A)
- CRIP1 (cysteine rich protein 1)
- H4C8 (H4 clustered histone 8)
- SDF2L1 (stromal cell derived factor 2 like 1)
- H4C12 (H4 clustered histone 12)
- MT1G (metallothionein 1G)
- H4C1 (H4 clustered histone 1)
- IL24 (interleukin 24)
- KYNU (kynureninase)
- H4C6 (H4 clustered histone 6)
- H4C3 (H4 clustered histone 3)
- H4C14 (H4 clustered histone 14)
- RGS16 (regulator of G protein signaling 16)
- CDK2AP2 (cyclin dependent kinase 2 associated protein 2)
- H4C9 (H4 clustered histone 9)
- ID2 (inhibitor of DNA binding 2)
- HSPA1A (heat shock protein family A (Hsp70) member 1A)
- ID2B (inhibitor of DNA binding 2B (pseudogene))
- H4C13 (H4 clustered histone 13)
- SEC24D (SEC24 homolog D, COPII component)
- MT1H (metallothionein 1H)
- MT1X (metallothionein 1X)
- MT1M (metallothionein 1M)
- H4C5 (H4 clustered histone 5)
- H4C16 (H4 histone 16)
- H4C2 (H4 clustered histone 2)
- H4C15 (H4 clustered histone 15)
- MT1P3 (metallothionein 1 pseudogene 3)
- MT1E (metallothionein 1E)
- H4C4 (H4 clustered histone 4)
- MT1F (metallothionein 1F)
- JUN (Jun proto-oncogene, AP-1 transcription factor subunit)

Down in MCF7 cells (235):
CALU, PRCP, DAG1, ADGRA3, SLC39A8, DSG2, HMGCR, P4HA1, LGR4, GANAB, TM9SF3, TGOLN2, PCDHA7, TMEM123, LAMP1, DGCR2, TMEM168, ADGRL2, PXDN, SLC16A7, MAGT1, ACSL3, PCDHA4, CDH1, PAM,
SPTLC1, CRIM1, CANX, CYP51A1, TMX4, ERLIN2, TTC13, PLXNA1, FZD5, EOGT, LAMB1, IGF1R, ATP1B1, GNPTAB, GJA1, CLPTM1, LRRD1, RET, ITFG1, SLC12A2, CLU, CHRNA5, CA12, HSP90B1, FN1,
PTPRG, COL18A1, SORL1, LMBRD1, CELSR2, PCYOX1, NOMO1, NOTCH2, PLOD3, PLXNB2, CYP1B1, ERMP1, LAMC1, PCDHA10, CADM1, ITGA6, NOMO2, OCLN, NRCAM, FZD3, TPP1, PCDHAC1, ITGAV, MAN2A1, FZD6,
IL13RA1, ATP2A3, ATP2B1, TM9SF2, CERS6, SEL1L, SCD, SLC5A3, CDH3, IGF2R, PODXL, ATRN, PCDHA8, ATP2C1, GALNT3, FAM234B, MFAP3, RPN2, NCSTN, APP, ERAP1, SERINC1, HACD2, NPC1, SOAT1,
GALNT6, CCDC47, HS2ST1, APLP2, PIGK, LOXL2, ATP13A3, ADAM10, L1CAM, SEC63, NEMP1, EXT2, LOC101060373, ABHD2, ACVR1, LAMP2, TRAM2, PCDHA13, GALNT2, INSR, EFEMP1, NUP210, EMC1, FUT9, ITGB4,
PIGG, ASAH1, LPCAT1, MAN1A1, PDIA3, IL6ST, AGRN, SPCS3, ERBB3, PTPRK, MTDH, GALNT7, CLCN3, ATP13A1, PCDHA1, MANEA, IFNGR1, EPHA4, LTBP1, SLC39A6, F2RL1, COL5A1, LIPA, SLC9A6, MINPP1,
ITGB1, GALC, TM9SF4, PHTF2, NEO1, GOLM1, MARCHF6, RRBP1, ERLIN1, LDLR, CD46, P4HA2, PLOD2, NOMO3, CDC50A, SGPL1, GNS, SLC35D1, NCAM2, UGGT1, TMEM131L, SLC6A14, SLC19A2, SEMA3C, ROBO1,
MIR3652, ABCC1, TMEM131, KIDINS220, SORT1, GPRC5A, PCDHA11, TMX1, ADAM9, ATP9A, TMEM164, MEGF9, PCDHA5, ATP1A1, VANGL1, FKBP9, DIPK1A, SLC16A1, THBS1, TFRC, PSAP, GLG1, PCDHA2, TFPI, GALNT1,
NPTN, STT3A, ZMPSTE24, NRP1, ALG6, NFE2L1, MGAT5, SEL1L3, CPD, TMED10, TMF1, SLC27A2, ADCY9, PTPRF, PCDHA3, PRKCSH, ADGRG6, SQLE, ESYT1, OSTM1, PCDHA12, PCDHA9, LBR, FAT1, PCDHA6,
SERINC5, ATP2A2, HEXB, MUC1, CD44, ABCA3, IGSF3, TACC1, ATP6AP2, PCDHAC2

Up in MCF7 cells (13):
- ISG20 (interferon stimulated exonuclease gene 20)
- MT1HL1 (metallothionein 1H like 1)
- MT1G (metallothionein 1G)
- MT1F (metallothionein 1F)
- MT1H (metallothionein 1H)
- ATF3 (activating transcription factor 3)
- DDIT3 (DNA damage inducible transcript 3)
- MT1X (metallothionein 1X)
- MT2A (metallothionein 2A)
- SEC24D (SEC24 homolog D, COPII component)
- WIPI1 (WD repeat domain, phosphoinositide interacting 1)
- HERPUD1 (homocysteine inducible ER protein with ubiquitin like domain 1)
- DDIT4 (DNA damage inducible transcript 4)
